pindolol-1392
Homo sapiens, Harmonizome dataset CMAP Signatures of Differentially Expressed Genes for Small Molecules

Set type: small molecule perturbation
Association: gene-small molecule associations by differential expression of gene following small molecule perturbation
Measurement: gene expression by microarray

Increased expression (98):
- TSHB (thyroid stimulating hormone subunit beta)
- CYP2A7 (cytochrome P450 family 2 subfamily A member 7)
- FANCF (FA complementation group F)
- PPP1R2 (protein phosphatase 1 regulatory inhibitor subunit 2)
- UBQLN4 (ubiquilin 4)
- TUBA4B (tubulin alpha 4b)
- MTMR3 (myotubularin related protein 3)
- GPRC5D (G protein-coupled receptor class C group 5 member D)
- TRAF6 (TNF receptor associated factor 6)
- LARP4 (La ribonucleoprotein 4)
- GSTM4 (glutathione S-transferase mu 4)
- THTPA (thiamine triphosphatase)
- GPR63 (G protein-coupled receptor 63)
- AKT3 (AKT serine/threonine kinase 3)
- CALM1 (calmodulin 1)
- ATG10 (autophagy related 10)
- SETD4 (SET domain containing 4)
- DUS2 (dihydrouridine synthase 2)
- SIAH1 (siah E3 ubiquitin protein ligase 1)
- LSM5 (LSM5 homolog, U6 small nuclear RNA and mRNA degradation associated)
- FAS (Fas cell surface death receptor)
- CERT1 (ceramide transporter 1)
- GLS (glutaminase)
- LYVE1 (lymphatic vessel endothelial hyaluronan receptor 1)
- GON4L (gon-4 like)
- SMC5 (structural maintenance of chromosomes 5)
- VASP (vasodilator stimulated phosphoprotein)
- TRAC (T cell receptor alpha constant)
- HNF1B (HNF1 homeobox B)
- YIPF6 (Yip1 domain family member 6)
- TAF6L (TATA-box binding protein associated factor 6 like)
- TUBGCP3 (tubulin gamma complex component 3)
- TPSG1 (tryptase gamma 1)
- MAFF (MAF bZIP transcription factor F)
- ARVCF (ARVCF delta catenin family member)
- DBR1 (debranching RNA lariats 1)
- P2RX5 (purinergic receptor P2X 5)
- CAPN10 (calpain 10)
- PIP4K2B (phosphatidylinositol-5-phosphate 4-kinase type 2 beta)
- ZKSCAN3 (zinc finger with KRAB and SCAN domains 3)
- DLK2 (delta like non-canonical Notch ligand 2)
- BLTP1 (bridge-like lipid transfer protein family member 1)
- RPL23AP32 (ribosomal protein L23a pseudogene 32)
- BCL7C (BAF chromatin remodeling complex subunit BCL7C)
- BTBD7 (BTB domain containing 7)
- PTX3 (pentraxin 3)
- PIDD1 (p53-induced death domain protein 1)
- SLIT2 (slit guidance ligand 2)
- SH3BP2 (SH3 domain binding protein 2)
- CTBP2 (C-terminal binding protein 2)
- ADORA3 (adenosine A3 receptor)
- MORC3 (MORC family CW-type zinc finger 3)
- MACROH2A1 (macroH2A.1 histone)
- PUS7L (pseudouridine synthase 7 like)
- PRRG1 (proline rich and Gla domain 1)
- RALB (RAS like proto-oncogene B)
- CCHCR1 (coiled-coil alpha-helical rod protein 1)
- TINF2 (TERF1 interacting nuclear factor 2)
- WTAP (WT1 associated protein)
- LENEP (lens epithelial protein)
- RBM4B (RNA binding motif protein 4B)
- ICOSLG (inducible T cell costimulator ligand)
- RAD17 (RAD17 checkpoint clamp loader component)
- EPB41L2 (erythrocyte membrane protein band 4.1 like 2)
- KCTD5 (potassium channel tetramerization domain containing 5)
- ZEB2 (zinc finger E-box binding homeobox 2)
- SCYL3 (SCY1 like pseudokinase 3)
- AKAP13 (A-kinase anchoring protein 13)
- DGCR8 (DGCR8 microprocessor complex subunit)
- SLC67A1-AS (SLC67A1 antisense RNA)
- SERBP1 (SERPINE1 mRNA binding protein 1)
- ACAA2 (acetyl-CoA acyltransferase 2)
- PRRC2C (proline rich coiled-coil 2C)
- ATP2C1 (ATPase secretory pathway Ca2+ transporting 1)
- G3BP1 (G3BP stress granule assembly factor 1)
- PRRC1 (proline rich coiled-coil 1)
- DXO (decapping exoribonuclease)
- TMSB4Y (thymosin beta 4 Y-linked)
- EIF5B (eukaryotic translation initiation factor 5B)
- CST8 (cystatin 8)
- MRNIP (MRN complex interacting protein)
- SLC2A3 (solute carrier family 2 member 3)
- TAF12 (TATA-box binding protein associated factor 12)
- SAP30 (Sin3A associated protein 30)
- PFDN1 (prefoldin subunit 1)
- ZER1 (zyg-11 related cell cycle regulator)
- ZNF552 (zinc finger protein 552)
- WHR1 (winged helix repair factor 1)
- SS18 (SS18 subunit of BAF chromatin remodeling complex)
- FCHO1 (FCH and mu domain containing endocytic adaptor 1)
- ENG (endoglin)
- CACNG4 (calcium voltage-gated channel auxiliary subunit gamma 4)
- PPM1B (protein phosphatase, Mg2+/Mn2+ dependent 1B)
- LETM1 (leucine zipper and EF-hand containing transmembrane protein 1)
- QTRT1 (queuine tRNA-ribosyltransferase catalytic subunit 1)
- LPAR1 (lysophosphatidic acid receptor 1)
- TASP1 (taspase 1)
- NFX1 (nuclear transcription factor, X-box binding 1)

Decreased expression (99):
ACVR2A ARHGAP4 ATG4A BLOC1S1 BPNT2 C11orf21 CA7 CA9 CAPN1 CD82 CHRNB2 CHST5 CLDN15 CLTCL1 CORO7 CRADD DNAJC11 DRAM1 E4F1 ELP6 ENTPD6 FAM53C FRS3 GALNS GALNT11
GJD2 GPS1 GSTA4 GUSBP3 HDAC5 HIVEP3 IDO1 IGFLR1 IL2RB KDELR1 KDM5C KIF5A KIFAP3 KIFC1 KPNA4 LYL1 LZTR1 MAPK12 MCAT MECR MFSD12 MINDY3 MOB3B MOSPD3 MPV17
MYO9A NRBP1 NRGN NUDT1 NUDT9 OVGP1 P2RX1 P2RY6 PAFAH1B3 PALM PCDHGB5 PCOLCE2 PHACTR4 PMM2 PNPLA6 PREB RASL11B RBM47 REC8 RFNG RPAP1 S100A10 SCAMP5 SCN1B SELP
SESN1 SETD1B SH3GL1 SLC26A6 SNX6 SPATA20 STRA13 TACC3 TEFM THEM6 TLE5 TRPM2 TSPAN32 UBE2NL UEVLD UFSP2 USP20 WWC2 XRCC2 YY2 ZBTB48 ZNF408 ZNF768 ZSCAN5A
